# MGS1423 Murine myoblast emerin null v WT GSE31714

Organism: Mus musculus
Source: Enrichr library SysMyo Muscle Gene Sets
Set type: genes differentially expressed in disease samples or models against controls
Resource: http://sys-myo.rhcloud.com/

Up-regulated or higher (128):
Wnt5a, Ctsh, Zc3h8, Igfbp3, Cdc42ep4, Macir, Ccn4, Irx3, Ndn, Col4a2, Tcim, Meis2, Adgrg3, Pgd, Ms4a4d, Mest, Cdkn1c, Six2, Dnajc10, Csrp2, Cd300lb, Lrrn1, Acaca, Igfbp4, Prdx2,
Rbfox1, Pank1, H2-Ab1, Ltbp2, Gm266, Cpe, Dap, Twist2, H2-Eb1, Akna, Loxl1, Ubash3b, Deptor, Dusp9, Igf1, Pycr2, Cspg4, Marchf11, Prkab2, Clcn4, C920006O11Rik, Rpl26, Rbms3, Sulf1, Naf1,
Glul, Parp3, Klhdc8a, Snapc1, Uqcr10, Cyba, Tnc, Adprh, Phactr2, Sf3a1, Ccnd2, Arhgef5, Col6a3, Ptgis, Neo1, Mb21d2, Stbd1, Vat1, Rps4l, Tnnt1, Qser1, Mboat2, H2az1, Mymx, Ctdsp1,
Nop10, Fhdc1, Tbx1, Igf2, Fsaf1, Lsp1, Coxfa4l3, Ldhb, Sdc4, Tia1, Mmp2, Snhg16, Foxo1, Pax7, Actc1, Mndal, Efhd2, Nptx1, Eid2, Zfp423, Ptprn, Grem2, Znhit6, Exosc9, Myf5,
Oxct1, Cpsf3, Ptpre, Selp, Scara3, Bex1, Parm1, Igfbp2, Brinp1, Ctla2a, Trim16, Adgra2, Rps3, Loricrin, Zfp263, Lbx1, Atp7a, Arhgdib, H2-Aa, Myo7a, Phb1, Tgfb2, H4c9, Ndufa12, Igf2bp3,
Pitpnm1, Cav1, Zcchc3

Study: GSE31714
